# CPC006 CORL23 6H-BRD-K49371609-0.09

Organism: Homo sapiens
Source: Enrichr library LINCS L1000 Chem Pert
Set type: genes differentially expressed after treatment with a drug or compound
Resource: https://clue.io/

Up-regulated or higher (73):
- CCDC7 (coiled-coil domain containing 7)
- NR3C2 (nuclear receptor subfamily 3 group C member 2)
- XK (X-linked Kx blood group antigen, Kell and VPS13A binding protein)
- TBC1D1 (TBC1 domain family member 1)
- NPR2 (natriuretic peptide receptor 2)
- SHTN1 (shootin 1)
- LPCAT4 (lysophosphatidylcholine acyltransferase 4)
- POU5F1P4 (POU class 5 homeobox 1 pseudogene 4)
- PHC1 (polyhomeotic homolog 1)
- RPAIN (RPA interacting protein)
- ZSCAN32 (zinc finger and SCAN domain containing 32)
- AHCYL2 (adenosylhomocysteinase like 2)
- EID1 (EP300 interacting inhibitor of differentiation 1)
- PPP2R5D (protein phosphatase 2 regulatory subunit B'delta)
- APOA1 (apolipoprotein A1)
- HUNK (hormonally up-regulated Neu-associated kinase)
- HAX1 (HCLS1 associated protein X-1)
- SIGLEC7 (sialic acid binding Ig like lectin 7)
- NOS2 (nitric oxide synthase 2)
- ECT2 (epithelial cell transforming 2)
- AFF1 (ALF transcription elongation factor 1)
- HBB (hemoglobin subunit beta)
- GSTZ1 (glutathione S-transferase zeta 1)
- POLD4 (DNA polymerase delta 4, accessory subunit)
- IDH3B (isocitrate dehydrogenase (NAD(+)) 3 non-catalytic subunit beta)
- PRDM5 (PR/SET domain 5)
- ATP5MJ (ATP synthase membrane subunit j)
- NPR3 (natriuretic peptide receptor 3)
- CACNA1I (calcium voltage-gated channel subunit alpha1 I)
- BRCA2 (BRCA2 DNA repair associated)
- ZSCAN18 (zinc finger and SCAN domain containing 18)
- EIF4G3 (eukaryotic translation initiation factor 4 gamma 3)
- DGKE (diacylglycerol kinase epsilon)
- NRP1 (neuropilin 1)
- ERG (ETS transcription factor ERG)
- IFI44L (interferon induced protein 44 like)
- NR3C1 (nuclear receptor subfamily 3 group C member 1)
- KLRK1 (killer cell lectin like receptor K1)
- CDH6 (cadherin 6)
- DOCK6 (dedicator of cytokinesis 6)
- PTPN22 (protein tyrosine phosphatase non-receptor type 22)
- ASGR2 (asialoglycoprotein receptor 2)
- IGF2R (insulin like growth factor 2 receptor)
- ZWILCH (zwilch kinetochore protein)
- TJP1 (tight junction protein 1)
- NPM1 (nucleophosmin 1)
- CPNE6 (copine 6)
- NOTCH2 (notch receptor 2)
- CFAP298 (cilia and flagella associated protein 298)
- CHRNG (cholinergic receptor nicotinic gamma subunit)
- E2F1 (E2F transcription factor 1)
- CD55 (CD55 molecule (Cromer blood group))
- AGER (advanced glycosylation end-product specific receptor)
- FRZB (frizzled related protein)
- MARK1 (microtubule affinity regulating kinase 1)
- PTMA (prothymosin alpha)
- IFT81 (intraflagellar transport 81)
- CBLL1 (Cbl proto-oncogene like 1)
- PROM1 (prominin 1)
- CDC45 (cell division cycle 45)
- APOD (apolipoprotein D)
- ZSCAN2 (zinc finger and SCAN domain containing 2)
- PRKCI (protein kinase C iota)
- APOC4 (apolipoprotein C4)
- DYNC1LI2 (dynein cytoplasmic 1 light intermediate chain 2)
- RGS9 (regulator of G protein signaling 9)
- IGFALS (insulin like growth factor binding protein acid labile subunit)
- COX7C (cytochrome c oxidase subunit 7C)
- TCF12 (transcription factor 12)
- CCDC25 (coiled-coil domain containing 25)
- TM4SF1 (transmembrane 4 L six family member 1)
- CENPS (centromere protein S)
- ATP6V0A1 (ATPase H+ transporting V0 subunit a1)

Down-regulated or lower (112):
- ACSBG1 (acyl-CoA synthetase bubblegum family member 1)
- ACTR5 (actin related protein 5)
- ADH5 (alcohol dehydrogenase 5 (class III), chi polypeptide)
- AICDA (activation induced cytidine deaminase)
- ALKBH1 (alkB homolog 1, histone H2A dioxygenase)
- ALOX12 (arachidonate 12-lipoxygenase, 12S type)
- ANGPTL2 (angiopoietin like 2)
- ANKRD10 (ankyrin repeat domain 10)
- ANKRD36BP2 (ankyrin repeat domain 36B pseudogene 2)
- AQP1 (aquaporin 1 (Colton blood group))
- ARHGAP25 (Rho GTPase activating protein 25)
- ARHGAP26 (Rho GTPase activating protein 26)
- ARL1 (ARF like GTPase 1)
- ATP6V1E1 (ATPase H+ transporting V1 subunit E1)
- ATP8B4 (ATPase phospholipid transporting 8B4 (putative))
- AURKA (aurora kinase A)
- BCAT2 (branched chain amino acid transaminase 2)
- BSPRY (B-box and SPRY domain containing)
- CA12 (carbonic anhydrase 12)
- CA4 (carbonic anhydrase 4)
- CALM1 (calmodulin 1)
- CAT (catalase)
- CBR3 (carbonyl reductase 3)
- CCDC30 (coiled-coil domain containing 30)
- CCDC88C (coiled-coil and HOOK domain protein 88C)
- CCN2 (cellular communication network factor 2)
- CCR9 (C-C motif chemokine receptor 9)
- CD207 (CD207 molecule)
- CD2BP2 (CD2 cytoplasmic tail binding protein 2)
- CD4 (CD4 molecule)
- CDC42EP2 (CDC42 effector protein 2)
- CDKN1C (cyclin dependent kinase inhibitor 1C)
- CEBPB (CCAAT enhancer binding protein beta)
- CENPC (centromere protein C)
- CEP131 (centrosomal protein 131)
- COL9A2 (collagen type IX alpha 2 chain)
- COQ8A (coenzyme Q8A)
- CRK (CRK proto-oncogene, adaptor protein)
- CSF3 (colony stimulating factor 3)
- CTRL (chymotrypsin like)
- CUL4B (cullin 4B)
- CYLD (CYLD lysine 63 deubiquitinase)
- CYP27B1 (cytochrome P450 family 27 subfamily B member 1)
- DEPDC5 (DEP domain containing 5, GATOR1 subcomplex subunit)
- DICER1 (dicer 1, ribonuclease III)
- DKK3 (dickkopf Wnt signaling pathway inhibitor 3)
- DNAJA3 (DnaJ heat shock protein family (Hsp40) member A3)
- DYSF (dysferlin)
- EED (embryonic ectoderm development)
- EGFR (epidermal growth factor receptor)
- EML3 (EMAP like 3)
- ENY2 (ENY2 transcription and export complex 2 subunit)
- FAM117A (family with sequence similarity 117 member A)
- FAM149A (family with sequence similarity 149 member A)
- FCER1G (Fc epsilon receptor Ig)
- FDFT1 (farnesyl-diphosphate farnesyltransferase 1)
- FKBP4 (FKBP prolyl isomerase 4)
- FOXC2 (forkhead box C2)
- FTSJ1 (FtsJ RNA 2'-O-methyltransferase 1)
- FUBP3 (far upstream element binding protein 3)
- GARNL3 (GTPase activating Rap/RanGAP domain like 3)
- GFER (growth factor, augmenter of liver regeneration)
- GINS3 (GINS complex subunit 3)
- GNA12 (G protein subunit alpha 12)
- GNPDA1 (glucosamine-6-phosphate deaminase 1)
- GPX7 (glutathione peroxidase 7)
- HAND2 (heart and neural crest derivatives expressed 2)
- HDAC6 (histone deacetylase 6)
- HEBP1 (heme binding protein 1)
- HESX1 (HESX homeobox 1)
- HFE (homeostatic iron regulator)
- HLTF (helicase like transcription factor)
- HROB (homologous recombination factor with OB-fold)
- HSPH1 (heat shock protein family H (Hsp110) member 1)
- HTATSF1 (HIV-1 Tat specific factor 1)
- IGHM (immunoglobulin heavy constant mu)
- IL6 (interleukin 6)
- ISOC1 (isochorismatase domain containing 1)
- JADE2 (jade family PHD finger 2)
- JMJD6 (jumonji domain containing 6, arginine demethylase and lysine hydroxylase)
- KIF14 (kinesin family member 14)
- KIF5C (kinesin family member 5C)
- KLF9 (KLF transcription factor 9)
- KLHL21 (kelch like family member 21)
- LIPA (lipase A, lysosomal acid type)
- MELK (maternal embryonic leucine zipper kinase)
- MRPL19 (mitochondrial ribosomal protein L19)
- MTERF3 (mitochondrial transcription termination factor 3)
- NNT (nicotinamide nucleotide transhydrogenase)
- NREP (neuronal regeneration related protein)
- PHGDH (phosphoglycerate dehydrogenase)
- PHKG2 (phosphorylase kinase catalytic subunit gamma 2)
- PLAAT1 (phospholipase A and acyltransferase 1)
- PLSCR2 (phospholipid scramblase 2)
- PSMD2 (proteasome 26S subunit ubiquitin receptor, non-ATPase 2)
- RAC2 (Rac family small GTPase 2)
- RFX1 (regulatory factor X1)
- RPN1 (ribophorin I)
- SCP2 (sterol carrier protein 2)
- SESN1 (sestrin 1)
- SFN (stratifin)
- SIRAL2 (SIR2 antiphage like 2)
- SLC29A1 (solute carrier family 29 member 1 (Augustine blood group))
- SLC35A1 (solute carrier family 35 member A1)
- SLC52A1 (solute carrier family 52 member 1)
- SORBS3 (sorbin and SH3 domain containing 3)
- SSTR3 (somatostatin receptor 3)
- STAT3 (signal transducer and activator of transcription 3)
- STAT5B (signal transducer and activator of transcription 5B)
- TFDP1 (transcription factor Dp-1)
- TWF2 (twinfilin actin binding protein 2)
- ZNF586 (zinc finger protein 586)
